Ropivacaine (hydrochloride monohydrate)_SW480
Homo sapiens, Harmonizome dataset Tahoe Therapeutics Tahoe 100M Perturbation Atlas

Ropivacaine (hydrochloride monohydrate) perturbation in SW480 cell line (Tahoe Therapeutics)

Set type: drug perturbation
Association: gene-drug perturbation associations by differential expression of gene following drug perturbation
Measurement: gene expression by RNA-seq

Increased expression (100):
- NKD1 (NKD inhibitor of Wnt signaling pathway 1)
- EZR (ezrin)
- TMSB10 (thymosin beta 10)
- ANXA2 (annexin A2)
- AKAP12 (A-kinase anchoring protein 12)
- KRT18 (keratin 18)
- SLC2A1 (solute carrier family 2 member 1)
- EMP1 (epithelial membrane protein 1)
- SPATA13 (spermatogenesis associated 13)
- LOC102724023 (glutamine amidotransferase class 1 domain containing 3B)
- ITGA6 (integrin subunit alpha 6)
- HSPA8 (heat shock protein family A (Hsp70) member 8)
- ACTN1 (actinin alpha 1)
- TPT1 (tumor protein, translationally-controlled 1)
- SLC5A3 (solute carrier family 5 member 3)
- ANO1 (anoctamin 1)
- CDH13 (cadherin 13)
- FLNB (filamin B)
- BACE2 (beta-secretase 2)
- DUSP6 (dual specificity phosphatase 6)
- AHNAK (AHNAK nucleoprotein)
- ASPH (aspartate beta-hydroxylase)
- ADGRL2 (adhesion G protein-coupled receptor L2)
- COBL (cordon-bleu WH2 repeat protein)
- CCND1 (cyclin D1)
- HSP90AA1 (heat shock protein 90 alpha family class A member 1)
- NAV2 (neuron navigator 2)
- VCL (vinculin)
- MT2A (metallothionein 2A)
- ENO1 (enolase 1)
- NDRG1 (N-myc downstream regulated 1)
- MYOF (myoferlin)
- FOS (Fos proto-oncogene, AP-1 transcription factor subunit)
- JUN (Jun proto-oncogene, AP-1 transcription factor subunit)
- EXOC4 (exocyst complex component 4)
- LMCD1 (LIM and cysteine rich domains 1)
- TBC1D8 (TBC1 domain family member 8)
- LAMA4 (laminin subunit alpha 4)
- IGFBP3 (insulin like growth factor binding protein 3)
- CD44 (CD44 molecule (IN blood group))
- ITGB4 (integrin subunit beta 4)
- ZBTB38 (zinc finger and BTB domain containing 38)
- NPAS2 (neuronal PAS domain protein 2)
- MRPS6 (mitochondrial ribosomal protein S6)
- SERPINE1 (serpin family E member 1)
- IGF2BP2 (insulin like growth factor 2 mRNA binding protein 2)
- SLC1A5 (solute carrier family 1 member 5)
- PLEC (plectin)
- IGF1R (insulin like growth factor 1 receptor)
- TPM4 (tropomyosin 4)
- H1-0 (H1.0 linker histone)
- LRMDA (leucine rich melanocyte differentiation associated)
- DNAJC5 (DnaJ heat shock protein family (Hsp40) member C5)
- ANXA3 (annexin A3)
- SLC38A1 (solute carrier family 38 member 1)
- MACF1 (microtubule actin crosslinking factor 1)
- ACTG1 (actin gamma 1)
- SLC2A3 (solute carrier family 2 member 3)
- LMNA (lamin A/C)
- SKAP1 (src kinase associated phosphoprotein 1)
- ACTN4 (actinin alpha 4)
- LIMS1 (LIM zinc finger domain containing 1)
- SQSTM1 (sequestosome 1)
- PDGFA (platelet derived growth factor subunit A)
- FTH1 (ferritin heavy chain 1)
- NEBL (nebulette)
- NFAT5 (nuclear factor of activated T cells 5)
- PTPRN2 (protein tyrosine phosphatase receptor type N2)
- NTSR1 (neurotensin receptor 1)
- WDR43 (WD repeat domain 43)
- MT1X (metallothionein 1X)
- IMMP2L (inner mitochondrial membrane peptidase subunit 2)
- SERINC5 (serine incorporator 5)
- MYO1E (myosin IE)
- PPP1R15A (protein phosphatase 1 regulatory subunit 15A)
- APP (amyloid beta precursor protein)
- SAMD4A (sterile alpha motif domain containing 4A)
- GSPT1 (G1 to S phase transition 1)
- SET (SET nuclear proto-oncogene)
- PRKAR1B (protein kinase cAMP-dependent type I regulatory subunit beta)
- AGPAT5 (1-acylglycerol-3-phosphate O-acyltransferase 5)
- GALNT18 (polypeptide N-acetylgalactosaminyltransferase 18)
- YBX3 (Y-box binding protein 3)
- SDK1 (sidekick cell adhesion molecule 1)
- FOSB (FosB proto-oncogene, AP-1 transcription factor subunit)
- ZFP36L1 (ZFP36 like 1 zinc finger CCCH-type)
- NCEH1 (neutral cholesterol ester hydrolase 1)
- HNRNPU (heterogeneous nuclear ribonucleoprotein U)
- KLF6 (KLF transcription factor 6)
- EPHB2 (EPH receptor B2)
- SDC4 (syndecan 4)
- SERBP1 (SERPINE1 mRNA binding protein 1)
- FTL (ferritin light chain)
- ADAM19 (ADAM metallopeptidase domain 19)
- FOSL1 (FOS like 1, AP-1 transcription factor subunit)
- MYADM (myeloid associated differentiation marker)
- ESYT2 (extended synaptotagmin 2)
- HUNK (hormonally up-regulated Neu-associated kinase)
- SCN5A (sodium voltage-gated channel alpha subunit 5)
- CTBP2 (C-terminal binding protein 2)

Decreased expression (100):
GAPDH, ITPR2, SYT1, EEF2, HSP90B1, PCBP2, OXR1, ROBO1, DIAPH3, UBC, CEMIP2, VGLL4, OGA, SMC4, PABPC1, PDE4D, RBM39, MAN1A1, RPL35A, NFATC3, MNAT1, TEAD1, HSP90AB1, PCLO, PTPN14,
RPS23, PTEN, RERE, CD46, ARHGEF12, ZFAND3, POLR2A, SBF2, UTRN, MKI67, MBD5, AOPEP, NKTR, RPLP2, JMJD1C, ETNK1, TGFBR2, TRIP12, TBC1D23, PROX1, TNS3, CCDC82, KDM6A, XPO1, RNF43,
ATAD2, LRP6, TXNIP, LRBA, EPS8, THOC2, VMP1, SESN3, RUNX1, ANK3, SETD5, RBM33, ZNF638, ASNS, FOXP1, RPS13, ANLN, NF1, PLPP3, RPL7A, HNRNPH1, KMT2C, PDE8A, TCF7L2, PRRC2C,
NONO, BIRC6, POLA1, RICTOR, HDAC8, ZNF292, NCAPG2, CTNND1, ARL15, ATXN1, NCAPD2, RPL9, RPL11, MAGI3, RASSF6, AKAP9, SP3, RSF1, HSD17B12, CDK8, ANKRD17, SRSF11, MALT1, TNKS, AP1G1
